Organism: Homo sapiens
Source: Enrichr library L1000 Kinase and GPCR Perturbations
Set type: genes differentially expressed after knockdown, knockout, mutation or overexpression of the named gene
Resource: https://clue.io/

Up-regulated or higher (300):
ACTG1, ACYP2, ADK, AIMP2, AIRE, ALS2CL, ANGEL1, ANKH, ANKRD10, APC, ARHGAP17, ARHGDIG, ARHGEF38, ARID5B, ARSD, ATG10, ATXN3L, AXIN1, BAHCC1, BAZ1B, BCORL1, BMP10, BMP3, BNIP2, BRAF,
BRF1, BTNL2, CAMKK2, CASP2, CASP5, CATSPERB, CCKAR, CCR4, CD8B, CDO1, CDON, CEACAM1, CEACAM3, CFAP298, CHD4, CHRND, CIAO3, CIB2, CILK1, CNGA1, CNOT6, COQ8B, COX10, CPA4, CRTC1,
CTAGE9, CYBC1, DAG1, DAGLA, DCAKD, DDIT4, DDO, DLEC1, DLX4, DNAAF2, DTWD1, DYRK1B, EAPP, EEF1A1, ELOVL5, EP400, EPB41L4A-DT, EPN2, ETNK1, EYA3, FAM168B, FAM215A, FASTK, FBXO41, FDFT1,
FGF20, FOLR2, FOXD3, FOXJ2, FST, FZD9, GDI2, GJB4, GLOD4, GPR75, GPRC5D, GRK2, GSTCD, GSTZ1, H1-1, H2BC7, HCFC1, HMGN1, HOXC11, HSBP1, HSPB2, HTR4, HYAL1, IFNA10, IFNA14,
IL12RB1, IL25, INTS1, IQCB1, IRF2BP1, JPH2, JRK, KCNA2, KCNA6, KDELR1, KIF20A, KIF5B, KPNA2, LAMA4, LHX3, LILRA5, LMTK1, LOC100127886, LOC145678, LOC729164, LPAR2, LPCAT1, LRIT1, LRP3, LTBP4,
LUZP2, LZTS1, MAP3K10, MAPK9, MBTPS1, MC5R, MED12, MED28, MIR622, MKRN3, MORF4L1, MRPL41, MSC, MYBL2, MYH14, MYT1, NDST1, NDST2, NEURL1, NEUROD2, NFKB1, NMI, NOCT, NOD1, NPAS2,
NPIPB3, NSD1, OR10H3, OR12D2, OR2H1, OR7C2, OR7E19P, PARP3, PARVB, PCDHA10, PCK2, PDCD6, PDE1C, PDE4C, PDE6C, PDE7B, PDS5A, PHAF1, PHGDH, PHLDB1, PKP1, PLA2R1, PLAG1, POLR3B, POU2F2,
POU3F3, PPCDC, PPFIBP2, PPIL2, PPP1R12A, PRDM13, PRKAG2, PRKCB, PRRG3, PSMA6, PTPRA, QTRT2, RAB40A, RAB40C, RAD52, RALGDS, RARB, RAX, RBP3, REST, RFX1, RHEB, RNASEH2B, ROBO4, RPL14,
RPL18, RPL23A, RPL24, RPL27A, RPL3, RPL30, RPL37, RPL38, RPL4, RPL6, RPLP2, RPS12, RPS13, RPS14P3, RPS19, RPS2, RPS20, RPS27A, RPS3, RRN3P1, SARDH, SBNO1, SCAND2P, SCN2B, SERPINI2,
SF3B3, SH3GL1, SIPA1L1, SKA1, SLC18A1, SLC1A4, SLC26A1, SLC6A7, SMAP1, SMARCB1, SMO, SNX24, SPDEF, SPINT1, SPP1, SPTB, SPTBN1, SPTBN2, SPTBN5, SRPK3, SSR1, SSTR3, ST8SIA3, SYNGR3, SYNRG,
SYT12, TAL1, TBC1D2B, TBP, TCF25, TGM2, THNSL2, TINF2, TMBIM6, TMEM165, TMEM258, TMF1, TNNI2, TNPO2, TNRC6B, TNXB, TP53I11, TPSG1, TRAP1, TRIM46, TSSK2, TUB, U2AF1, ULBP1, USP1,
USP7, UTY, WAPL, WDR48, WDR73, WDTC1, WIZ, YY1AP1, ZC2HC1A, ZDHHC14, ZFP64, ZNF155, ZNF157, ZNF205, ZNF280B, ZNF282, ZNF324B, ZNF41, ZNF446, ZNF665, ZNF669, ZNF778, ZNF84, ZSCAN18, ZSCAN5A

Down-regulated or lower (300):
SGSM2 TPI1 ITFG2 GRIK3 MIP DDX4 TRAM2 RBPJL DGLUCY CEP295 RAD21L1 PIK3R4 RFC1 NXF1 PPP1R26 FBXL8 ACOXL USP8 SLC35B1 UBE3A ASF1A ZMAT5 CACNG1 ACBD3 RNFT1
FAM13C FAAH MLX NOP56 LBR MRPS31 MRPL46 VPS45 MTPAP AMDHD2 NLRP1 FGD6 KIF1A RPF1 LAP3 ACTR2 N4BP2L2-IT2 ADGRD2 FMO1 ATAD2B HOXD9 KRIT1 RRP12 MAPK13 NR2E3
LOC100093698 MRPS16 ABT1 EXOSC1 NOX5 PGAP6 PRPS1L1 NIN PRDM5 LINC00474 BLZF1 PPBPP2 SLC35A3 LRP10 CACNA1G MORC1 WASHC5 TIMM17A ZNF507 LHX5 LRP5 CYLC1 REXO4 FNBP1L SKIC3
LOC100507164 BTC PDC KCNH6 KRT32 SP110 RPL17 RPS7 FAM174C NELFCD MRPL19 CENPM PFDN1 SLC25A44 THOP1 RUFY3 YJU2 MLST8 DOP1A ZSCAN32 CIITA RND1 VAC14 MC3R SLC31A2
ADAMTSL2 EMSY OR2J2 H4C6 BRSK2 CHMP5 PSORS1C1 NUP85 VPS28 CUL2 PKD2L2 CLK2 ACTR1A TBX2 ITGAE SPAG16 DONSON MGC2889 BTBD1 DUSP14 CTSH STEEP1 DAD1 ATAD5 KIR3DS1
BTBD8 TGFB1 DVL3 CA12 NT5DC2 HPS1 PCSK6 TAS2R13 ARMC8 MRPS14 ORMDL2 RBM34 MMP14 RPUSD2 TNFRSF10B CASP10 ZIC4 ZFTRAF1 ATP6V1D MCAT BAD PCIF1 PPP3CB GALNT8 H3C12
SNAPC4 CCHCR1 ICAM1 SULT1C2 SUGP2 CABP2 GSG1 ANXA2P1 DNMT1 STAMBPL1 RPL10 PPP1R3A NECAP1 CYB5R3 PIN1 LYZL6 CRYBB2P1 PRKCG INPP5J TBC1D10B CRACDL MBD5 MRPS2 PCNA KLHDC10
REX1BD SCLY TAF6L GAS2L1 LRRC2 ZNF688 NT5DC3 SEC31B VIPR2 COQ4 FYCO1 ATP1B4 DEDD NME3 CEP57 ZNF675 ZNF223 EMILIN2 RASA3 TSPAN4 FNBP1 NDUFB5 SLC67A2 TAS2R7 ANKRD13C-DT
TMEM80 AURKB HAUS5 GNAT1 STAG3L4 MAP2K7 FUBP1 MAN1B1 PYHIN1 PBOV1 TUBG2 NPHP1 GPR85 TFIP11 FHL2 NOL6 SGF29 NDUFAF5 DBR1 SOX30 ITGB7 SMYD2 ATP6V0A2 CD320 OR7E24
PURG ZFP2 XCR1 RTCB THOC5 KLK15 LGALS3BP CHRNB1 VPS33A TRPC1 PCDH11Y KHDC4 ADAM22 TAS2R9 OTUD4 NPY2R IGFBP4 CRYZL1 CLDN6 MSH3 GMNN TIMM8A FDPS SPOUT1 GNGT1
HRH4 C12orf43 AP1S2 ANKLE2 IFNW1 PPM1G P3H1 MAGEC3 EPB41L4B GSTM4 CCL8 NIT1 SLC39A1 ETV3 CYSLTR1 NEK3 RAD51B GPR135 HMG20B ERCC1 MAGEB3 CCDC144A EMC6 UBE3B URB2
OCLM TMC7 TRO HESX1 PSMD2 ZNF549 EXTL3 GARNL3 SACM1L MTAP MED22 SYCP1 CDK16 HTR7P1 MTF2 CT62 KLHL22 MYBBP1A RND3 TIMELESS ADAM29 H4C1 KCTD7 RFWD3 DYNC2LI1

Gene set: SRPK1 knockdown 96h PC3
